Gene set: Berberine (chloride hydrate)_HS-578T
Species: Homo sapiens
Database: Harmonizome dataset Tahoe Therapeutics Tahoe 100M Perturbation Atlas
Description: Berberine (chloride hydrate) perturbation in HS-578T cell line (Tahoe Therapeutics)
Set type: drug perturbation
Association: gene-drug perturbation associations by differential expression of gene following drug perturbation
Measurement: gene expression by RNA-seq

Increased expression (100):
- IGFBP3 (insulin like growth factor binding protein 3)
- COL6A3 (collagen type VI alpha 3 chain)
- CXCL8 (C-X-C motif chemokine ligand 8)
- CD44 (CD44 molecule (IN blood group))
- ATP13A3 (ATPase 13A3)
- PLOD2 (procollagen-lysine,2-oxoglutarate 5-dioxygenase 2)
- ELL2 (elongation factor for RNA polymerase II 2)
- ARRDC3 (arrestin domain containing 3)
- HSP90B1 (heat shock protein 90 beta family member 1)
- ERRFI1 (ERBB receptor feedback inhibitor 1)
- FTH1 (ferritin heavy chain 1)
- YWHAZ (tyrosine 3-monooxygenase/tryptophan 5-monooxygenase activation protein zeta)
- DOCK5 (dedicator of cytokinesis 5)
- MAP4K4 (mitogen-activated protein kinase kinase kinase kinase 4)
- MYH9 (myosin heavy chain 9)
- WWTR1 (WW domain containing transcription regulator 1)
- ESYT2 (extended synaptotagmin 2)
- SMAD3 (SMAD family member 3)
- ITGB1 (integrin subunit beta 1)
- MTSS1 (MTSS I-BAR domain containing 1)
- HIVEP2 (HIVEP zinc finger 2)
- ITGA2 (integrin subunit alpha 2)
- SLC5A3 (solute carrier family 5 member 3)
- KLF7 (KLF transcription factor 7)
- ZNF292 (zinc finger protein 292)
- LDHA (lactate dehydrogenase A)
- ANKH (ANKH inorganic pyrophosphate transport regulator)
- FBXL13 (F-box and leucine rich repeat protein 13)
- HMGA2 (high mobility group AT-hook 2)
- PPFIBP1 (PPFIB scaffold protein 1)
- KDM7A (lysine demethylase 7A)
- PTK2 (protein tyrosine kinase 2)
- UBA6 (ubiquitin like modifier activating enzyme 6)
- HSP90AB1 (heat shock protein 90 alpha family class B member 1)
- ECE1 (endothelin converting enzyme 1)
- YWHAQ (tyrosine 3-monooxygenase/tryptophan 5-monooxygenase activation protein theta)
- APP (amyloid beta precursor protein)
- VEGFC (vascular endothelial growth factor C)
- KDM2A (lysine demethylase 2A)
- PDIA3 (protein disulfide isomerase family A member 3)
- ADAM17 (ADAM metallopeptidase domain 17)
- YEATS2 (YEATS domain containing 2)
- SPAG9 (sperm associated antigen 9)
- FMNL2 (formin like 2)
- FBN1 (fibrillin 1)
- NOTCH2 (notch receptor 2)
- ARHGAP29 (Rho GTPase activating protein 29)
- UACA (uveal autoantigen with coiled-coil domains and ankyrin repeats)
- EDIL3 (EGF like and discoidin domains 3)
- P4HA1 (prolyl 4-hydroxylase subunit alpha 1)
- KMT2E (lysine methyltransferase 2E (inactive))
- UBR5 (ubiquitin protein ligase E3 component n-recognin 5)
- ADAM9 (ADAM metallopeptidase domain 9)
- NAV2 (neuron navigator 2)
- ANTXR2 (ANTXR cell adhesion molecule 2)
- SPTBN1 (spectrin beta, non-erythrocytic 1)
- TNIP1 (TNFAIP3 interacting protein 1)
- KMT2C (lysine methyltransferase 2C)
- VEGFA (vascular endothelial growth factor A)
- KIF1B (kinesin family member 1B)
- MBOAT2 (membrane bound glycerophospholipid O-acyltransferase 2)
- CLIC4 (CLIC family member 4)
- RASA2 (RAS p21 protein activator 2)
- HSPA8 (heat shock protein family A (Hsp70) member 8)
- RPL3 (ribosomal protein L3)
- FAT1 (FAT atypical cadherin 1)
- TNFRSF10B (TNF receptor superfamily member 10b)
- FNBP1L (formin binding protein 1 like)
- POTEF (POTE ankyrin domain family member F)
- MAP3K5 (mitogen-activated protein kinase kinase kinase 5)
- BHLHE40 (basic helix-loop-helix family member e40)
- MRTFA (myocardin related transcription factor A)
- LOXL2 (lysyl oxidase like 2)
- PKM (pyruvate kinase M1/2)
- VIRMA (vir like m6A methyltransferase associated)
- VMP1 (vacuole membrane protein 1)
- STC1 (stanniocalcin 1)
- AFAP1 (actin filament associated protein 1)
- ERO1A (endoplasmic reticulum oxidoreductase 1 alpha)
- ANXA5 (annexin A5)
- SQLE (squalene epoxidase)
- RNF145 (ring finger protein 145)
- BZW1 (basic leucine zipper and W2 domains 1)
- IGF2BP2 (insulin like growth factor 2 mRNA binding protein 2)
- PICALM (phosphatidylinositol binding clathrin assembly protein)
- TRIO (trio Rho guanine nucleotide exchange factor)
- FCHSD2 (FCH and double SH3 domains 2)
- COL4A1 (collagen type IV alpha 1 chain)
- PDE10A (phosphodiesterase 10A)
- PCM1 (pericentriolar material 1)
- MICAL2 (microtubule associated monooxygenase, calponin and LIM domain containing 2)
- NR3C1 (nuclear receptor subfamily 3 group C member 1)
- PDIA6 (protein disulfide isomerase family A member 6)
- ASPH (aspartate beta-hydroxylase)
- AXL (AXL receptor tyrosine kinase)
- SHB (SH2 domain containing adaptor protein B)
- SIPA1L3 (signal induced proliferation associated 1 like 3)
- NBAS (NBAS subunit of NRZ tethering complex)
- ITCH (itchy E3 ubiquitin protein ligase)
- ETS1 (ETS proto-oncogene 1, transcription factor)

Decreased expression (100):
VIM NDRG1 TMSB10 TIMP3 COL1A1 TGFBI HSPA5 CDH13 SPARC EXT1 FN1 MT2A CALD1 FTL VCL ADAMTS6 GAPDH HLA-B ACTG1 MARCKS PDE4D RBMS3 PSD3 TMEM158 TPT1
RPL35A COL6A2 RPL23 GARS1 RPS8 PDLIM5 PTMA ENO1 RPS19 IER3 COL5A1 CADM1 STC2 S100A9 LOX COL6A1 IFI6 IARS1 NALF1 COL1A2 PFKFB4 ADAM12 SQSTM1 LIMS1 GBE1
GLIS3 DGKI SERPINE2 HDAC9 RPS3 RACK1 VEPH1 DCBLD2 RRBP1 ZSWIM6 SEC61G NEK10 TMED9 COL8A1 UQCRB TIMP1 FOXP1 HM13 PRSS23 EEF1D SLC24A3 SUPT3H ATF4 RPS27A LMNA
RBPMS RPL9 EGR1 CNTN5 WSB1 LGALS1 MYO1E GNB1 TPI1 PALLD ENO2 CUX1 PTPRF INHBA RPL37A LMO4 PRELID2 ABL2 DPYD TARS1 CMIP MYDGF HSP90AA1 FRMD4A KDM4B
